Organism: Homo sapiens
Source: Enrichr library HDSigDB Human 2021
Set type: gene signatures collected for Huntington's disease research
Resource: https://www.hdinhd.org/

Genes (898):
SNURF, TTC3, PDP1, ELMO1, B3GNT2, DLG4, PCDHA6, CYRIA, TNK2, GCC2, RFK, NEDD4L, GULP1, ABR, SACS, RXRG, CAMTA2, PCSK2, GAD1, UTRN, CACNB3, F8A3, FAM131B, FGF14, SYNGR3,
SYNJ1, F8A1, CRYM, NCDN, SNAP25, ZMAT3, OLFM1, ASTN1, OPA1, FIG4, RNF41, PCDHA13, FGF13, ACTN1, NANOGP8, SLC4A3, PTPN7, B4GALT6, RHOBTB2, SYT1, F12, RTN2, NUDT10, GLS2, ARHGEF17,
ITPR1, SLC6A1, FAM117A, SNRPN, BTBD8, SPTBN2, PLPPR1, CDR1, MDH1, GAP43, AP1G2, NECAP1, STAT4, DNAJC12, FBXL18, MDH2, HMGCR, MAN1A1, TMEM45A, PIK3CB, BEGAIN, PLPPR2, PTPRF, SLC25A22, RGS9,
PRKAG2, DCPH1, SCD, B4GALNT1, CRMP1, ATP2B2, NPTX1, RIMS2, CACNA2D2, HLF, SLC9A6, BZW2, SOX11, FAM3C, SSX2IP, RAB40A, PRKCB, CXCL14, MYH10, CDKN2D, CLASP2, LPL, ADD2, GNAO1, TCAF1,
PENK, TSPYL1, UBL3, NIPSNAP1, PRKCZ, NEFH, CACNA1I, SLK, ITPKA, NEFL, SIK3, PLCL2, DUSP14, NDRG3, HSPBP1, PCDH8, NCAN, GLUL, FKBP11, NAP1L3, GRIK5, ADRA2C, CAMTA1, NLGN1, CDK5R2,
CABP1, NEURL1, KLHL2, DLL3, ATP6V0A1, CRTC1, CHST2, PJA1, MAP3K9, EPB41L1, SH3BP5, ETV1, FABP6, HCN2, CCDC47, UBQLN2, RGS17, ADORA2A, NMNAT2, MN1, NRGN, NLGN4Y, OPRK1, PAK5, PCP4,
HSPA12A, SEPTIN11, BEX2, GABRA1, MAP1S, GUCY1A1, DEAF1, FASN, STMN2, EHMT2, GFOD1, ARHGDIA, MEG3, ANO3, CELSR3, KLHDC3, PDZD2, RCN1, CSPG5, CDC50A, MAPK8IP1, TSPYL4, CAMK1G, BCR, FAM171A1,
PCMT1, MAP2K1, CX3CL1, HIRA, GABRB3, LRRC8B, SORBS2, GABARAPL1, CA12, KCNB1, PHF24, SLC1A1, ADARB1, BBLN, ENTPD6, JCAD, YWHAH, RUNDC3B, DOCK4, CGREF1, PDPK2P, FKBP1A, SEPTIN5, RGS7, ATP2B3,
AP3B2, CDK14, DPY19L2P1, TSPAN7, AK5, CHST15, SV2C, CCDC88C, CIT, SPTB, PPP3R1, DGKZ, SUB1, RARB, RGS4, HSPH1, DLGAP4, PRR36, NAGPA, SNAP91, PRKACB, ADCY1, RAB6D, MMP17, MAP2K4,
PDPK1, WDR7, DPY19L2P2, MME, FAM234B, ATP1A1, L1CAM, DNM3, KALRN, SLC8A2, CACNA2D3, WASF1, NEFM, RBFOX1, CBFA2T3, CHMP3, KCNK2, PPP3CA, NOMO2, CAMK1D, PCDH11Y, PLK2, BASP1, HTR2C, LPCAT4,
TRIM9, PREPL, MARK4, GHITM, PPP2R2B, ELK1, TMEM268, KCNK1, TESC, LZTS3, VDAC1, PCLO, KCND2, KATNB1, GRM5, KCNH2, CACNA1H, HEY1, SEC14L5, TMEFF1, RRAGD, GNB5, ADGRB2, RIMS3, NSF,
SLC24A3, CACNG3, SNN, SLC1A6, NCS1, IDS, RIT2, PHYHIP, ADAMTS3, ITFG1, STYK1, ARHGEF9, FBXO41, ARPC3, HPCA, SCG2, KLC2, MSL1, PBX3, ECE2, IQSEC3, DPP6, RUNDC3A, PPP2R1A, MLLT11,
KHDRBS2, PSD, ITGB1BP1, GPR6, SLIT2, RAB40B, MPPED2, DLG2, NPTN, ATP6V0C, CACNB4, PCDHGA5, ARHGAP44, EPHB1, PDYN, LIN7B, PTDSS1, COCH, GNG7, NRXN1, DKK3, DPY19L2, KCNAB1, PMS2, ANGEL2,
VAMP2, VRK1, PAM, ANXA6, ACTL6B, PDE1B, MFSD2B, MAPK8IP2, MIA3, DMXL2, DLG3, EEF1A2, WSB2, BLCAP, INA, DCLK1, GPR88, GAD2, DNM1L, RPH3A, AGAP2, KCNJ4, NRIP3, CELF3, LZTS1,
DLC1, TMEM35A, DUSP8, TRANK1, GP1BB, SLC25A4, PNMA8A, RIPOR1, SCN8A, PDXK, ZBTB7A, UBE2N, MAPK1, DLGAP2, PCSK1N, TCEA2, CHRM3, TPBG, ENO2, ACTN2, ANKH, SPOCK2, TUBB2A, CACNG4, BAIAP2,
SEZ6L2, ZNF467, DDN, CLCN4, FAR2, TMEM158, STK26, PCDHAC1, TUBB4A, GRIK2, GRIA1, PIN1, ENTPD3, ACSL6, NANOGP1, PSD3, SLC4A4, VLDLR, ARHGEF4, TUSC3, CISD1, FRMPD4, SYT5, NNAT, PTK2B,
PTPRN, MSANTD3-TMEFF1, SMARCD3, PRKAR2B, NPY1R, CLSTN3, GRIN1, GPC1, CHGB, RBP4, PEG10, CKMT1A, TRAC, HCFC1R1, NBEA, DPF1, SUSD4, KLC1, RNF103-CHMP3, HPRT1, DBP, LRP12, CHN1, TOMM70, PTPRN2,
SHANK2, SCG5, DGKB, GPRASP1, RABGAP1L, INPP5A, LRP3, MXRA7, PGBD5, CSDC2, BSPRY, HMCES, YKT6, TSPOAP1, RBFOX2, PHLDA1, GOT1, PDE8B, SYT2, HRH3, DGKI, MSH2, SV2B, CTBP1, PTPRT,
ROGDI, PHACTR1, PRKCG, MAP1A, CAMK2B, PCDHGA11, CAMK2N1, PCDHA1, AMPH, F8A2, LDLRAD4, ATP6V1G2, ATP8A2, FAM216A, DRD1, RAP1GAP2, GNG4, MAP2, NDRG4, GNPTAB, CLPTM1, B3GALNT1, PLD3, UBE2M, MKRN4P,
IPCEF1, TAGLN3, DCTN1, HS2ST1, SPECC1L, SCN2B, ATP8A1, TAC1, TENM1, USP11, DENND1B, FAIM2, GLRB, ADAM23, EPHB6, PCDHA2, SLC9A1, CDH6, CAP2, TBC1D30, ASAP2, MOAP1, SV2A, PDE10A, ZNF365,
CDHR1, DCX, NPY5R, ADCY3, NRXN2, ABCB9, FGF12, ARHGDIG, YARS1, AASDHPPT, ADGRL1, CDK5R1, NUDT11, INPP4A, RAB6A, REEP1, ST8SIA3, PNMA2, GUCY1B1, OGDHL, RASGRP2, PCDHAC2, P2RX5, FRY, FKBP1B,
APLP1, PCDHGA10, TMOD2, MAPKAP1, IQSEC1, UROS, SH3GL2, BRINP1, KCTD13, CYLD, GABRA2, BCL11A, CDK5, SCAMP1, DIAPH2, RGS20, HYOU1, NTRK3, PPP2R5B, PLCB1, RIC8B, ATRNL1, WDR47, CORO2B, PLPPR4,
ECPAS, NSG2, STXBP1, SCN3A, RAB26, GUCA1ANB-GUCA1A, HIVEP2, R3HDM1, SRD5A1, NRXN3, XK, MYT1L, MCTP1, MPPE1, NANOG, SULT4A1, RAB40AL, DYNC1I1, TBC1D16, RAB15, SLC1A4, C2CD2L, WFDC1, RAB2A, PCDHA10,
PTPRR, BUB1B-PAK6, PCDHA9, MAST3, RAB3A, RNF128, ATP13A2, BRSK2, ARHGAP32, GRM3, EPCAM, SGSM2, TMEM120B, DACH1, GPC5, PCDHA4, YWHAZ, ME1, CAMSAP1, GUCA1A, GABRA4, SLC12A5, CCNG2, KCNQ2, AMBN,
PI4KA, SYN2, GABRG2, ARHGAP33, FKBP1C, PPP1R16B, ARHGEF2, SYN1, HOMER1, SLITRK3, SHC3, TPD52L1, ADGRB3, UGP2, CA11, SLITRK5, SERPINI1, FBXO3, SYP, PRKCH, ENC1, PAK3, ATP1A3, UCHL3, PCDHA3,
GNG3, KCND3, ST6GALNAC5, PRMT8, HRAS, NDN, TTC9, BAP1, PDE2A, TMEM59L, PKP4, DIRAS2, GNAL, LRRC49, PRR7, ACOT7, BCL11B, HSPA13, DRD2, LAMP5, ZNF804A, PDLIM7, EFNA3, UBE2NL, NETO2,
NLGN4X, TRA, EML1, NOMO3, MGAT3, PCDHA7, GABARAPL3, HTR4, CALY, ARPP21, PRKCD, PCDH11X, MRTFB, PTPRO, KIF5A, RYR2, PPFIA4, PALM, ACTR10, LRRTM2, AMPD2, ME3, SCN3B, CAMK1, PELI1,
RAB6C, FKBP8, LMO3, RAPGEF4, BTBD2, ANK2, NOMO1, INHBA, OSBPL8, GLS, AKAP5, FOXP1, ATP6V1A, INSM1, MAGEL2, TBC1D9, GABBR1, RCAN2, FNBP1L, CBX6, CALM1, KIAA0513, PRKAR1B, BEX1, BSCL2,
CALM3, DBN1, DDO, TSPYL2, TMOD1, FGFR3, DPYSL4, HPCAL4, SCAMP5, DEXI, PAK6, EXTL2, MKRN1, TSPYL5, CYFIP2, SNTG1, RNFT2, CNKSR2, ATP2B1, HECTD4, TSPAN13, KCNF1, ELAPOR1, CD200, MMD,
TSPYL6, FGF9, LDB2, CCDC85B, ULK1, PCDHGA6, CACNA1A, SNPH, DNM1, TRIM37, ATP6V1H, INPP5F, EGR3, DMTN, AKAP11, RAB6B, RUFY3, EGR4, FAM149A, PRDM2, PGAP4, NECAB2, GRIA2, CNNM1, THY1,
JPH3, RGS14, APP, LARGE1, RNF208, CALB1, MIR124-1HG, SYNGR1, KCNV1, PCDHA5, SCG3, SIPA1L1, TOMM20, CDK17, PPP1R1A, SMPD3, OLA1, PPP1R7, SRM, PEG3, ACTR3B, RIMBP2, MTHFD1, CDH18, CKMT1B,
SIX3, GABRD, OXCT1, CDH7, TMF1, FBXO34, ZMAT4, PCDHA8, LRPAP1, DHRS11, RAP1GAP, ABHD17A, YPEL1, CHL1, ACHE, BSN, KIF3C, EYA1, TMEM74B, MLF2, GRM1, CNR1, KCNAB2, DOCK3, PLEKHB2,
KLF5, CAMKV, B4GAT1, OPCML, SCN2A, CAMK2A, SLC23A2, MAD1L1, PEX11B, STUM, PTN, AAK1, NDST3, CACNB2, ASIC2, ICAM5, CACNA1D, ARPP19, EFNB3, SNCA, GDE1, FOCAD, ATP5MJ, HIC2, PCNT,
ARF3, BEX4, CLIP3, NPAS2, MYL6B, KIF3B, ABCC5, PAIP1, SEC23A, KCNIP1, BCL7A, LYRM9, EVL, CDR2, RASGRP1, UCHL1, DDX54, PASK, PCDHGA3, TIAM1, CEP170B, RAPGEFL1, FXYD7, PAFAH1B1, ARG2,
SPOCK3, PCDHGA12, CAMKK2, CHD3, GAS7, GRIA3, ROCK2, SLC9A7, YWHAE, ATXN1, SLC7A8, TNFRSF21, PPP3CB, TOMM34, STRN4, GPI, CYP46A1, YWHAB, SNX10, NSG1, SORCS3, NAP1L2, PCDHA11, ATP2A2, CSRNP3,
AP1S1, WIF1, IL17RA, CCDC106, PCSK1, KCNIP2, RALYL, LMO7, KIF5C, MAPK8IP3, KCNA4, SBF1, G3BP2, TUBB2B, ADCY9, MEIS2, ELOVL4, MAPRE3, CEND1, GABRA5, KL, CDH12, LRRN3

Set: Genes Down-Regulated In HD Grade 3 Markers In Human Caudate Nucleus (HG-U133A) GSE3790
Study: GSE3790
